# DOXORUBICIN

Organism: Homo sapiens
Source: PTMsigDB
Category: sites that change under a drug in P100 assays

Proteins with sites that go up (145):
- MATR3 (matrin 3): S188 up
- MTMR4 (myotubularin related protein 4): S629 up
- PATJ (PATJ crumbs cell polarity complex component): T335 up
- CDCA3 (cell division cycle associated 3): S68 up
- HJURP (Holliday junction recognition protein): S412 up
- FDX1 (ferredoxin 1): S63 up
- CACYBP (calcyclin binding protein): S3 up
- GIGYF2 (GRB10 interacting GYF protein 2): S30 up
- AKAP13 (A-kinase anchoring protein 13): S1565 up
- GON4L (gon-4 like): S1255 up
- HMGA1 (high mobility group AT-hook 1): S44 up
- UBTF (upstream binding transcription factor): S389 up
- PPIG (peptidylprolyl isomerase G): S687 up
- SH3GL1 (SH3 domain containing GRB2 like 1, endophilin A2): S288 up
- HNRNPU (heterogeneous nuclear ribonucleoprotein U): S26 up; S4 up
- NUMA1 (nuclear mitotic apparatus protein 1): S1225 up; T2106 up
- SIK2 (salt inducible kinase 2): S587 up
- DPYSL3 (dihydropyrimidinase like 3): T509 up
- SH2D4A (SH2 domain containing 4A): S315 up
- CCDC9B (coiled-coil domain containing 9B): S201 up
- PRP4K (pre-mRNA processing factor kinase PRP4K): S277 up
- DTNA (dystrobrevin alpha): S662 up
- NEDD4L (NEDD4 like E3 ubiquitin protein ligase): S448 up
- ZNF592 (zinc finger protein 592): S1089 up; S322 up
- GIPC1 (GIPC PDZ domain containing family member 1): S232 up
- CARMIL2 (capping protein regulator and myosin 1 linker 2): S1381 up
- HRC (histidine rich calcium binding protein): S221 up
- ANAPC1 (anaphase promoting complex subunit 1): S688 up
- TRIM28 (tripartite motif containing 28): S501 up
- LDB1 (LIM domain binding 1): S302 up
- GTF2I (general transcription factor IIi): S668 up
- FXR2 (FMR1 autosomal homolog 2): T411 up
- CKAP4 (cytoskeleton associated protein 4): S17 up
- YTHDC1 (YTH N6-methyladenosine RNA binding protein C1): S424 up
- PPHLN1 (periphilin 1): S92 up
- WRNIP1 (WRN helicase interacting protein 1): S65 up
- SRGAP2 (SLIT-ROBO Rho GTPase activating protein 2): S916 up
- CD2AP (CD2 associated protein): S510 up
- EDC3 (enhancer of mRNA decapping 3): S161 up
- DMXL2 (Dmx like 2): S1857 up
- DYNC1LI1 (dynein cytoplasmic 1 light intermediate chain 1): S510 up
- NOLC1 (nucleolar and coiled-body phosphoprotein 1): S538 up; S623 up
- MTFR1L (mitochondrial fission regulator 1 like): S238 up
- KLC4 (kinesin light chain 4): S554 up
- CLIP1 (CAP-Gly domain containing linker protein 1): S204 up
- IRF2BP1 (interferon regulatory factor 2 binding protein 1): S453 up
- LMNA (lamin A/C): S404 up
- AMPD2 (adenosine monophosphate deaminase 2): S168 up
- USP24 (ubiquitin specific peptidase 24): S1299 up
- ITGB4 (integrin subunit beta 4): S1474 up
- SMARCA5 (SNF2 related chromatin remodeling ATPase 5): S116 up
- SREK1 (splicing regulatory glutamic acid and lysine rich protein 1): T363 up
- CDYL (chromodomain Y like): S149 up
- JPT1 (Jupiter microtubule associated homolog 1): S87 up
- APC (APC regulator of Wnt signaling pathway): S2535 up
- LMNB1 (lamin B1): S23 up; S393 up
- CAST (calpastatin): S34 up
- MAP1A (microtubule associated protein 1A): S1172 up
- MLLT1 (MLLT1 super elongation complex subunit): S292 up
- MEIS1 (Meis homeobox 1): S196 up
- FOXN3 (forkhead box N3): S448 up
- AASDHPPT (aminoadipate-semialdehyde dehydrogenase-phosphopantetheinyl transferase): S258 up
- ZYX (zyxin): S267 up
- EIF3F (eukaryotic translation initiation factor 3 subunit F): S258 up
- PIKFYVE (phosphoinositide kinase, FYVE-type zinc finger containing): S1754 up
- TNIK (TRAF2 and NCK interacting kinase): S769 up
- MAP7D1 (MAP7 domain containing 1): S399 up
- MAPRE1 (microtubule associated protein RP/EB family member 1): S155 up
- EDC4 (enhancer of mRNA decapping 4): S844 up
- HNRNPM (heterogeneous nuclear ribonucleoprotein M): S618 up
- RSL1D1 (ribosomal L1 domain containing 1): S361 up
- RBM20 (RNA binding motif protein 20): S679 up
- UBAP2 (ubiquitin associated protein 2): S473 up
- ABCC1 (ATP binding cassette subfamily C member 1 (ABCC1 blood group)): S930 up
- ZMYND8 (zinc finger MYND-type containing 8): S682 up
- CWC22 (CWC22 spliceosome associated protein): S829 up
- MTA1 (metastasis associated 1): T564 up
- AKAP12 (A-kinase anchoring protein 12): S514 up
- NOM1 (nucleolar protein with MIF4G domain 1): S139 up
- DNTTIP2 (deoxynucleotidyltransferase terminal interacting protein 2): S381 up
- ARHGAP31 (Rho GTPase activating protein 31): S954 up
- RPS6KA4 (ribosomal protein S6 kinase A4): S745 up
- LARP4B (La ribonucleoprotein 4B): S718 up
- DNAJC5 (DnaJ heat shock protein family (Hsp40) member C5): S10 up
- WASL (WASP like actin nucleation promoting factor): S430 up
- RPLP1 (ribosomal protein lateral stalk subunit P1): S104 up
- METTL3 (methyltransferase 3, N6-adenosine-methyltransferase complex catalytic subunit): S243 up
- BUB1B (BUB1 mitotic checkpoint serine/threonine kinase B): S543 up
- SLC4A1AP (solute carrier family 4 member 1 adaptor protein): S82 up
- PWP1 (PWP1 homolog, endonuclein): S50 up
- RBM26 (RNA binding motif protein 26): S127 up
- NFATC2 (nuclear factor of activated T cells 2): S110 up
- SEPTIN9 (septin 9): S85 up
- H1-10 (H1.10 linker histone): S31 up
- INTS10 (integrator complex subunit 10): S231 up
- EBAG9 (estrogen receptor binding site associated antigen 9): S36 up
- IGF2R (insulin like growth factor 2 receptor): S2409 up
- LIMA1 (LIM domain and actin binding 1): S362 up
- GEMIN7 (gem nuclear organelle associated protein 7): T3 up
- PDS5B (PDS5 cohesin associated factor B): S1383 up
- SAFB2 (scaffold attachment factor B2): S444 up
- CBX4 (chromobox 4): S291 up
- BBX (BBX high mobility group box domain containing): S243 up
- LEMD2 (LEM domain nuclear envelope protein 2): S499 up
- RNPEP (arginyl aminopeptidase): S7 up
- PSMC3 (proteasome 26S subunit, ATPase 3): S9 up
- AKIRIN2 (akirin 2): S21 up
- KCTD3 (potassium channel tetramerization domain containing 3): S664 up
- PHLDB1 (pleckstrin homology like domain family B member 1): S563 up
- SPTBN1 (spectrin beta, non-erythrocytic 1): S2102 up
- ULK1 (unc-51 like autophagy activating kinase 1): S556 up
- ZC3H18 (zinc finger CCCH-type containing 18): S868 up; S487 up
- RASAL2 (RAS protein activator like 2): S928 up
- NUCLEOLIN (nucleolin multifunctional protein): S619 up
- RALBP1 (ralA binding protein 1): S645 up
- RBMX (RNA binding motif protein X-linked): S261 up
- HUWE1 (HECT, UBA and WWE domain containing E3 ubiquitin protein ligase 1): S1084 up
- MYO9B (myosin IXB): S1354 up
- HIRIP3 (HIRA interacting protein 3): S530 up
- PPP1R18 (protein phosphatase 1 regulatory subunit 18): S530 up
- MDC1 (mediator of DNA damage checkpoint 1): S168 up
- PPFIBP1 (PPFIB scaffold protein 1): S37 up
- AHNAK (AHNAK nucleoprotein): S559 up
- ARFGEF3 (ARFGEF family member 3): S2061 up
- MISP (mitotic spindle positioning): S471 up
- CTPS1 (CTP synthase 1): S562 up
- DSTN (destrin, actin depolymerizing factor): S3 up
- SIN3A (SIN3 transcription regulator family member A): S860 up
- ZNF24 (zinc finger protein 24): S274 up
- PRKACA (protein kinase cAMP-activated catalytic subunit alpha): S339 up
- MARCKSL1 (MARCKS like 1): S36 up
- CDK17 (cyclin dependent kinase 17): S180 up
- RBM15 (RNA binding motif protein 15): S674 up; S765 up
- NCOR1 (nuclear receptor corepressor 1): S1322 up
- HNRNPA2B1 (heterogeneous nuclear ribonucleoprotein A2/B1): S225 up
- SELENON (selenoprotein N): S13 up
- THRAP3 (thyroid hormone receptor associated protein 3): S408 up
- RNF20 (ring finger protein 20): S138 up
- OXSR1 (oxidative stress responsive kinase 1): S427 up
- NOC2L (NOC2 like nucleolar associated transcriptional repressor): S56 up
- NCAPH (non-SMC condensin I complex subunit H): S81 up
- TLE1 (TLE family member 1, transcriptional corepressor): S286 up
- CHTF18 (chromosome transmission fidelity factor 18): S865 up
- PUM1 (pumilio RNA binding family member 1): S709 up
- HP1BP3 (heterochromatin protein 1 binding protein 3): T51 up

Proteins with sites that go down (71):
- CCS (copper chaperone for superoxide dismutase): S267 down
- PGM1 (phosphoglucomutase 1): S117 down
- IRS1 (insulin receptor substrate 1): S1101 down; S629 down
- PCBP1 (poly(rC) binding protein 1): S173 down
- NUP160 (nucleoporin 160): S1157 down
- TTC28 (tetratricopeptide repeat domain 28): S2398 down
- EIF5B (eukaryotic translation initiation factor 5B): S113 down
- CEP170 (centrosomal protein 170): S838 down
- MSL1 (MSL complex subunit 1): S126 down
- PDHA1 (pyruvate dehydrogenase E1 subunit alpha 1): S232 down
- LMO7 (LIM domain 7): S300 down
- FOXK1 (forkhead box K1): S101 down
- GSK3A (glycogen synthase kinase 3 alpha): Y279 down
- ANLN (anillin, actin binding protein): S927 down
- PARN (poly(A)-specific ribonuclease): S163 down
- DDX3X (DEAD-box helicase 3 X-linked): S82 down
- CARMIL1 (capping protein regulator and myosin 1 linker 1): S1288 down
- LRRFIP1 (LRR binding FLII interacting protein 1): S16 down
- EPB41L1 (erythrocyte membrane protein band 4.1 like 1): S546 down
- EEF2 (eukaryotic translation elongation factor 2): S502 down
- NUMB (NUMB endocytic adaptor protein): S295 down
- NPM1 (nucleophosmin 1): S254 down
- SORT1 (sortilin 1): S825 down
- PACS2 (phosphofurin acidic cluster sorting protein 2): S453 down
- ABI1 (abl interactor 1): S225 down
- PRCC (proline rich mitotic checkpoint control factor): S212 down
- HEXIM2 (HEXIM P-TEFb complex subunit 2): S76 down
- NUMBL (NUMB like endocytic adaptor protein): S324 down; S224 down
- CTTN (cortactin): T401 down
- CAP2 (cyclase associated actin cytoskeleton regulatory protein 2): S301 down
- ZNF638 (zinc finger protein 638): S128 down
- NRDC (nardilysin convertase): S94 down
- SOX5 (SRY-box transcription factor 5): S439 down
- DTL (denticleless E3 ubiquitin protein ligase adapter): T429 down
- CASC3 (CASC3 exon junction complex subunit): S148 down
- USP20 (ubiquitin specific peptidase 20): S413 down
- DLG5 (discs large MAGUK scaffold protein 5): S264 down
- TJAP1 (tight junction associated protein 1): S531 down
- BUB3 (BUB3 mitotic checkpoint protein): S325 down
- MYH9 (myosin heavy chain 9): S1943 down
- ANKS1A (ankyrin repeat and sterile alpha motif domain containing 1A): S647 down
- TNIP1 (TNFAIP3 interacting protein 1): S442 down
- CCNT2 (cyclin T2): S480 down
- TRA2B (transformer 2 beta homolog): T201 down
- BIN1 (bridging integrator 1): S296 down
- PCF11 (PCF11 cleavage and polyadenylation factor subunit): S777 down
- ILF3 (interleukin enhancer binding factor 3): S382 down
- ERRFI1 (ERBB receptor feedback inhibitor 1): S369 down
- MARK3 (microtubule affinity regulating kinase 3): S469 down
- POLA2 (DNA polymerase alpha 2, accessory subunit): T130 down
- SRSF11 (serine and arginine rich splicing factor 11): S483 down
- DSN1 (DSN1 component of MIS12 kinetochore complex): S58 down
- STK10 (serine/threonine kinase 10): T952 down
- EIF2A (eukaryotic translation initiation factor 2A): S506 down
- ZSCAN29 (zinc finger and SCAN domain containing 29): S153 down
- PHLDB2 (pleckstrin homology like domain family B member 2): S513 down
- LARP1 (La ribonucleoprotein 1, translational regulator): S1056 down; S548 down
- PCYT1B (phosphate cytidylyltransferase 1B, choline): S315 down
- NSUN2 (NOP2/Sun RNA methyltransferase 2): S751 down
- PHF6 (PHD finger protein 6): S199 down
- ADD3 (adducin 3): S461 down
- ACSS2 (acyl-CoA synthetase short chain family member 2): S30 down
- PKP3 (plakophilin 3): S314 down; S238 down
- RALGAPA1 (Ral GTPase activating protein catalytic subunit alpha 1): T754 down
- MED1 (mediator complex subunit 1): S1401 down
- RBMX2 (RNA binding motif protein X-linked 2): S188 down
- ZC2HC1A (zinc finger C2HC-type containing 1A): S292 down
- ZC3HC1 (zinc finger C3HC-type containing 1): S395 down
- DIP2B (DIP2 acetate--CoA ligase B (putative)): S100 down
- HDAC7 (histone deacetylase 7): S181 down
- RACGAP1 (Rac GTPase activating protein 1): T277 down

Proteins with sites that go both ways (8):
- ACIN1 (apoptotic chromatin condensation inducer 1): S216 down; S825 up
- BCLAF1 (BCL2 associated transcription factor 1): S268 up; S496 down
- MAP1B (microtubule associated protein 1B): T1949 up; S1400 down
- MAP4 (microtubule associated protein 4): T521 down; S825 up
- MVB12A (multivesicular body subunit 12A): S232 down; S175 up
- PLEC (plectin): S21 up; S4382 down
- SRRM1 (serine and arginine repetitive matrix 1): S450 up; S636 down; S638 down; S653 down
- SRRM2 (serine/arginine repetitive matrix 2): T2289 down; S2449 up
